# RP5-1103G7.4-ASO_G0225377_05-DEGs (part 1 of 2)

Organism: Homo sapiens
Source: Enrichr library FANTOM6 lncRNA KD DEGs
Set type: genes differentially expressed after knockdown, knockout, mutation or overexpression of the named gene
Resource: https://fantom.gsc.riken.jp/6/

Up-regulated or higher (1582):
LY6G5C, RPL35A, TLR4, PDCD1LG2, CABYR, RFK, TRMT10A, SLC39A8, WNK4, EIF4A2, CENATAC, STEAP1, NPIPB2, RCAN1, TRANK1, C4orf36, C1QTNF2, TRMT10C, SPATA18, RILP, PPP1R15A, HRCT1, FAS, GPSM3, PLAGL1,
FAM171B, RNF149, SLC5A3, PLA2G4C, MIR4664, CYP2U1, MAP1S, RHOF, UBA6, PLA2G4A, CMKLR2, GPNMB, EIF2B4, HSPE1, CASP4, PHACTR4, LYPD1, PLEKHM2, LINC01123, RBM43, MEF2D, MLKL, PRELID3A, TSC22D4, DPF2,
SCN1B, CLEC2B, PCYT1A, BLVRA, S100A13, TCN2, LIF, FKBP4, CPPED1, OCIAD1, ELOVL4, TOR4A, MED17, MNMIP1, WFDC21P, ARHGAP12, BAG1, SH3TC2, EML2-AS1, IFITM3, G6PC3, NBEAP2, GBP3, HOXC11, AGAP11,
L3MBTL3, HSD3B7, GCA, CTCF-DT, IFITM1, IGFBP6, CA5B, SLC16A4, TRIM38, RAB27B, CGRRF1, KRTAP1-5, LTK, SCAMP1-AS1, SFXN3, ZBTB43, UAP1L1, CLDN22, MRPL27, TDG, POGLUT1, RNF144B, MLLT11, BOLA3-DT, DPCD,
RPF2, BRD2, TMEM87A, SIRT7, EPSTI1, CUL4B, AP1S3, HSPH1, ODC1, HEXB, CYFIP2, PRXL2C, TSPYL4, PLCG2, SIRT4, AIFM2, TMEM255B, PNRC2, OGFRL1, TSPAN15, IFIH1, STEAP2, TRPV2, ROBO4, CSKMT,
ABCA1, ATP6V0E1, CCDC112, ZNF709, EPS8L1, UQCRB, HFE, MANCR, TRIM6-TRIM34, BATF2, USP18, UBE2W, BBS7, NR4A1, ZNF561, MYG1, MCAM, SLC16A5, KANSL2, COQ8A, CNFN, EPDR1, NEAT1, TRIM8, ST3GAL6,
BTN3A3, PRR13, F2RL2, CASP8, NOG, RHOJ, CCDC169-SOHLH2, CD68, LONRF3, PITRM1, SNORA57, NUPR1, FAM107A, ACER2, DNAJC18, LINC01291, CASP1, LIPG, TRIAP1, KRT34, EFCAB5, PRKAB1, WBP2, SNORD104, TBC1D17,
PVR, MAPKBP1, SLC7A8, WDR12, NEK8, BCAM, DHX58, DSP, HSPB2-C11orf52, CEACAM1, PSMB8, EPHA2, NCOA7, APOBEC3F, HCG17, PLSCR4, IFITM2, IL31RA, STT3A-AS1, SLFN5, IL1RN, MFSD1, INTS13, GASK1B, PSG8,
ZNF438, GET4, CITED4, RHEBL1, FBXO22, TAF7L, VPS18, DNAH11, TLR9, SYTL3, SOX6, PRSS3, POLR2M, PHYH, GJD3, MUC12, DEPP1, STX6, DDB2, CPA4, ARHGAP27, FMOD, CEP19, SH3TC2-DT, TAMALIN,
RIPOR1, ZNF33B, TTC12, SLU7, MMP3, AMACR, SAMD14, HOXA10-AS, VILL, TBKBP1, ACADS, RPP25L, CDK7, SLC9B2, IFI16, P2RX7, RNF113A, PLEKHN1, MLPH, GNG12-AS1, CRYM, FZD4, NDUFAB1, RCHY1, ATXN3,
BRD8, ZC3HAV1, DLG2, SPG21, COA7, SPIN2A, GJA3, HSD17B11, PLK3, RAPGEF3, ESM1, CRIP2, IFRD1, CDC14A, SRPX2, LYPLA1, RNF122, RTP4, NGLY1, DDRGK1, RUSC1, SUGCT, H2AJ, APOC1, SEMA3F,
XDH, HBEGF, MRPL49, LGALS3BP, CXCL2, ADAR, TRIM69, IRF2, ZNF286A, CLIC3, KLHL21, BCL11A, LINC01679, IFI44, ZNF627, TMEM126B, IP6K2, TNIP1, RNF19B, SESN1, CLDN4, NYAP1, PTPRR, HERC5, TNFRSF10A,
SERINC1, LASTR, SMG8, FCHSD1, SWT1, GYPC, ADAMTS9, PAMR1, HACD2, LTA4H, MRPS6, SLC19A2, NAGS, BLOC1S2, SLC25A30, PLAAT4, WDFY3-AS2, PSMA1, FBN1-DT, CRIP1, TEC, SPATA20, SPRY4, LINC01023, BTF3L4,
CCT8, NEFH, NHERF1, CREBRF, CEND1, SNORA13, NEURL1, ADTRP, LOC101927476, TP53I3, CIMAP3, PSTPIP2, CLDN1, FURIN, BFSP1, BLVRB, SENCR, LRFN4, HOXC4, AP1G2, DGKA, TMEM33, TBK1, MT1E, JKAMP,
HYPK, CPNE7, WNT9A, RDH5, MAN1B1-DT, HDDC2, TRPM4, HPDL, OLR1, COQ10A, CDKN1A, FAM216A, TCAIM, NUDT11, INPP5J, AP1M2, MRPL44, ZNF702P, CHRNB1, SBDS, DOK4, HSPA8, FDXR, ELOVL6, ISG15,
SNX33, CHST7, TNFRSF14, SLC10A6, IFIT5, ABRACL, FDX2, ENO2, HSPA4L, ATXN7L2, SYNGR3, PNP, ADGRG1, FAXC, CORO1A, SHC4, CHEK1, ZNF625, SNORA26, TRIM5, CYB5R2, DTX3L, TP53, IDH3A, SMIM3,
PIP5KL1, DUSP15, RGS4, ZNF584, HTATIP2, HINFP, RPSAP52, CFAP68, PAX8, KCNJ8, SDCBP2, STIP1, TG, SLC29A2, ZMIZ1-AS1, CA12, CRYZ, HPS5, CD163L1, SEC14L2, SMIM10, ETV1, KISS1, TOB1-AS1, CNNM1,
NBR1, HSPB2, PHLDA2, HLA-C, LY6E, LCE2A, NCR3LG1, JAM2, GATA2, DIAPH2-AS1, TM4SF1, CXCL3, BTG2, PROCR, VPS26A, NR4A2, CORO6, CCDC32, SHISA5, MX1, WDR47, PPARGC1A, LINC00857, THBD, B3GNT8,
SYNPO2L, SLC44A2, TAP1, BAG3, ERN1, PIK3IP1, FZD8, BMP4, DNAAF19, ANKDD1A, ARRDC3, ATG2A, STAP2, PRKD2, MAP1LC3B, FLVCR2, SPAG1, ABCF3, ATP6V1A, GPR85, CCN3, GDPD1, SLC43A2, PLCD4, MAPK13,
DNAJC7, DUBR, STK26, SAMD9L, FBXO6, MAFB, DUSP4, ABHD3, HSP90AA1, TEX264, CHMP5, NDUFS5, HCP5, A1BG-AS1, PAX3, REC8, NEU1, ASAH2B, RCAN3, ZNF816, GPRC5A, TMEM71, MOAP1, RPP25, MFSD6,
MARCKSL1, SLC3A2, HSD17B2, MIR137HG, GALE, EPS8L2, ABCA3, EID2, TOM1, PLD6, POC5, PACC1, PSMA4, TYSND1, RNF14, TSPAN10, SP110, ZNF441, CCK, PEX39, CCDC22, CD99P1, PSG5, PTPN22, AHNAK2,
ASAH1, ANKRD39, IL15RA, SEC23B, APOL3, PARD6G-AS1, SLC66A1LP, IKZF5, MAFF, ACAA2, BTF3, PDLIM1, IRF7, MICA, PSMC6, ITGA2, ERCC5, DUSP3, UTS2B, SYT11, MT1A, CACFD1, SCARB1, THSD1, TRIM3,
HS1BP3, NUDCD1, IFIT3, ZNF225-AS1, IFI6, GCLC, WHRN, APOBEC3G, PGBD2, TRIM6, LDHB, STAT6, GLRB, PSMC2, AP3M2, NUDT5, SECISBP2L, THEMIS2, S1PR1, RAB2B, IFI27, LINS1, FLRT3, CHMP1B, SLC6A15,
GK, LOC101929710, OAS3, BDH2, ADRM1, OXCT2, RIPK3, PSMC1, SCD, ATP1B1, KYNU, AFAP1L1, CBR3, MRPL50, RELL2, GPR4, SLC38A5, TRIM34, C11orf71, SRGN, JUP, GRIPAP1, NOP56, ANKRD33, SERPINB9,
NUDT14, POC1B, SLC6A8, SLC43A3, PM20D2, NDUFB9, SGTB, STBD1, DDX60, ACTR6, SOX9, TFPI2, PLEKHF1, NAAA, INKA2, ALX1, SPP1, HGS, APLP2, DNAJC2, DDX3Y, CNPPD1, ACAD11, PLCXD1, PNPLA3,
HSPBAP1, JOSD1, JMJD1C-AS1, GALNT15, ST13, LINC00968, NR4A3, GSTO2, TDP2, SETDB2, NPC1, USF1, CRYL1, ORMDL2, HERC6, PARP9, PHLDB3, POLR1C, MAP1A, RAVER2, FNBP1L, SGK1, LINC02432, DBNDD2, HARS1,
NRAV, PGF, YDJC, TNFAIP1, LOC105378663, NPB, UBAP2L, FABP3, KCNK2, CHCHD7, MIR3189, LINC01970, NUDT9, RPL23AP42, DNAI3, RPP38, PGAP4, TRIM23, LXN, TSPYL2, TSC22D1, COX7A1, CLDN23, THAP8, TRIB1,
MIRLET7A2, CARD16, GNG11, HYAL3, LYPD3, DENND10, ZNF267, UTP18, MX2, SOD1, DHX36, TREX1, WHAMM, NXF1, OCLN, PLXNB1, OGFR, AK4, HSF2, PEX5, TMT1A, PSMB9, TEP1, CD40, TGFB3,
FMN1, ZNF780A, TMEM26, ABL2, BKGD, TXN, BRF2, GAL3ST4, MTARC2, YPEL5, DEPDC7, FBXO32, SPRED3, ACP3, EIF2AK2, BTN2A1, PGM2L1, KIF17, BNIP3, PEG10, SERP2, ICAM1, CLDN12, CYP2J2, RSAD2,
MRPL47, TFDP2, DLX2, TUBB2A, AK7, MYD88, TFAP4, SNHG25, TMEM60, C3orf52, NOB1, STING1, SLC1A1, NMD3, PTPRH, UBXN6, CSTF3, EAPP, TMEM35A, SNORD12C, LRATD1, HLA-E, RALGDS, IK, BPNT1,
SPATS2, E2F7, GSDMD, ZSWIM4, PPM1K, RIT1, CCT3, NOSIP, TNFAIP8L2-SCNM1, TRAF4, MMP19, KCNJ5-AS1, MT2A, ARVCF, IMPA1, PSME2, CLCN2, ERICH5, NLRP10, CLGN, HOMER1, LINC00189, EREG, ESD, HSPA1A,
TSPYL1, F10, SELENOI, LOC100507156, PRSS35, KRT81, OAS2, CAMLG, PHB1, CCND1, NOAZFP, UPF3B, NOP53, ARL9, ZSCAN16, MXI1, GNPDA1, PRMT5, AK3, MARCHF4, PTGES, RTL5, RSPH3, SNHG29, MIR4449,
IRF2BP2, GGT5, UBE2L6, ABCG2, RAC2, TMEM53, IL21R, NEDD9, IFI35, RABGGTA, HSPE1-MOB4, IL12A, TNFSF9, DTNA, GDNF, LBHD1, BEX2, NOPCHAP1, CCDC74B, PYCARD, TLR3, MMP15, ALDH2, CEP170, DCP1B,
PSMB10, HELZ2, ANXA4, PRDM4, PLA2G3, IFI27L2, CXorf38, DNAJC6, HSBP1L1, LINC01128, FSD1L, CSTB, ZNF226, RADX, C18orf32, MIEF2, GMPR, SLC16A6, CSRNP1, TINAGL1, RP2, GALNT5, QPCT, KCNJ15, MDGA1,
IDH1, TAP2, FAM169A, PSMD3, CKB, PPARGC1B, KLHL7, YBX3, ACADM, LGALSL, THG1L, DDX47, UBE2D1, SNAPC1, RSL1D1, CLCN3, IFIT2, CIITA, CCT2, SREK1IP1, SSTR1, COMTD1, NTSR1, MYORG, HHEX,
RAB9A, RAB29, ELL3, TCEAL1, ENY2, RPS28, RFTN2, PGM2, ISL1, FBXL19, CFB, PRDM11, PFKM, RND3, SLC35F2, DEDD2, MEX3A, INMT, ZSWIM3, SLC67A1, APEX1, LIFR-AS1, PPAT, USP53, DNAH7,
ACOT9, PTP4A1, CAPZA1, PHLDA3, LARP4, ZNF253, SRP14-DT, CUTC, B4GALNT1, ENO1, NUDT10, NKX3-1, DDIT4L, CFAP251, LPXN, MAMDC2, SIK1, TOM1L1, GGT1, DHX38, SPAAR, ARRB2, SAMD9, KRT18, FABP4,
KIF3A, C17orf58, PLS3-AS1, LAPTM5, DPH1, MREG, FHDC1, POU2F2, CCDC69, GBP2, GYG1, HDX, FABP5, ETV7, NFKB2, YJU2, LOC124903002, ULBP2, SFXN4, SLFN12, LOC124902477, TRMO, FASTKD3, CRYAB, ROGDI,
SLC7A7, NR0B1, WDR54, FJX1, PPM1N, ZNFX1, STMN2, APOL1, RPL21P28, UBC, RPL13AP20, SYNGAP1, PTGIR, PRDX1, PLIN2, NKRF, MXD1, PBDC1, EFNB1, OCIAD2, ABCB4, FTSJ3, PIERCE2, FOXO1, LAP3,
DCTN4, CD274, BCL2L1, DANCR, ZNF433, LDB1, PRR5L, UQCC6, KRTAP2-3, KRT7, GRAMD1C, SLC25A15, ZNF296, GOLGA4-AS1, MYLK-AS1, MRPS18B, TEAD4, RDH13, ALKBH6, ZFAS1, LNC-LBCS, ARMCX1, FLCN, S100A2, NBDY,
XPA, TRIM22, ISCA1, CMIP, CAMK1G, ADH5, MED19, LINC01812, LTAP1, GGN, CIAO2A, APOE, TRAPPC2L, GBP4, LOC105374836, NAPRT, BCL6, PELI1, CCDC174, CCDC68, SPTBN4, MAP3K7CL, PLSCR1, RPS4X, TP53INP2,
ULK3, ANXA1, RN7SL111P, STXBP5-AS1, VAMP5, TNFRSF6B, PGAP2, C20orf96, ZNF620, SV2A, PAFAH1B3, COSMOC, BHLHE40-AS1, NEU3, SDCBP, SERPINB8, TIMP4, CHMP2B, SRD5A3, SLC15A3, PSMA2, NYNRIN, NPC2, GTF2B, THAP3,
BTBD10, ETNK1, ATP6V1F, LINC02535, LOC105377622, SNCA, HINT3, PPME1, NDRG4, SAT2, IL17B, ANKRD23, AVPI1, LIN7C, RPL36AL, LRRC73, ZNF321P, FBXL2, ACOX1, RSL24D1, TRMT1, ZNF44, SLC35A1, XAF1, CAVIN2,
OXA1L, ATP6V1D, DOK5, PLEKHB2, SMTN, GAS5, INO80C, APOBEC3D, MDP1, CCDC169, ANKRD37, KCNA3, LRP8-DT, CYP2S1, RRM2B, FBXL19-AS1, ZNF425, GBP1, EMP1, BCL2L13, AGRN, NOTCH4, FUNDC1, IL27RA, PSORS1C1,
EXPH5, LYN, LGALS9, CNTNAP1, ZC3H12C, TMEM191C, APOBEC3C, IER5, AGTRAP, LINC00839, FAXDC2, PLCD3, LRATD2, SURF2, HMSD, CLN3, FILIP1L, DYRK3, EDNRA, GLRX, UTP14A, CD109-AS1, HSP90AB1, FRZB, NAA80,
KGD4, TRIM56, GLA, MGST2, CTH, C1orf115, CHCHD10, CPNE8, TRIM14, CARD8-AS1, CCL26, CATSPER1, IL17RE, CCNB1IP1, ENTREP3, NPAS1, ING3, ZNF844, RAB20, CASP7, DRAM1, PLEKHA4, CDCP1, CMAS, KDSR,
POMC, NPHP3, LYPLA2, CIART, EIF1AY, HSPB8, MTMR9LP, CD9, NOP10, POP1, NRROS, SMG7, BORCS7, OPTN, MALAT1, ME2, QTRT2, PTRH2, CARD9, GDF15, PEX19, UNC5B-AS1, ATOSB, XG, SPART,
STX11, CA13, SEMA6C, ZNF69, ZNF320, STARD8, PROS1, ZNF668, MBNL1-AS1, PALM3, PSMD4, TGFB2, PARP10, UTP3, RENBP, WARS2, SPRING1, POLR3G, C12orf75-AS1, ADCY4, SLC40A1, RFX5, ZNF600, CCPG1, DMKN,
MPHOSPH10, FSBP, SLC17A5, RPF1, C9orf72, PARP3, CLIP3, MRPL32, POLR2H, LCORL, HARS2, TMEM140, SOAT1, TRIM21, TMEM171, PAQR5-DT, RNF145, CHORDC1, NEFM, MIR4527HG, MINDY1, RRAGD, GPCPD1, RHPN2, RDH11,
SLC31A2, PATL2, CLTB, CDC42EP2, SREBF1, PMAIP1, SLC18B1, LOC101927727, CARD6, PARP14, DHRS7, RRAD, BRIX1, BBC3, SQOR, AEN, LAMC2, CDA, LINC02381, SNX16, INA, TNFRSF10C, DYRK1B, HOXA7, LOC124905013,
TMEM150A, DBP, CDO1, RASGRP2, NABP1, SORD, OAS1, INKA2-AS1, MT1L, HTR1B, CALHM5, LGALS8, ABHD4, ATP6V1B2, PDCD6IP-DT, MGARP, OSGIN1, XPC, ZNF552, ARMH1, DAB2IP, AKAP8L, EBPL, CCDC74A, ARRDC4,
KIAA1191, LNCOG, MAD2L1BP, NT5DC1, HDIP1, TP53INP1, TIGAR, DNALI1, TOB1, B4GALT3, PTRHD1, PLPP2, CAPG, BHLHE40, PPP1R3G, SLC25A24, GCNT2, CXADR, PPP1R3B, ACSS2, MDK, PHTF2, ARHGAP20, FXR1, FNDC3A,
SERPINB1, QPRT, PLCXD2, RHBDF2, PLCG1, SLC66A1, MT1M, PRPSAP2, NOL3, CIBAR2, GPANK1, TMEM192, MICB, ENTPD1-AS1, FAM162A, FAM241B, KIAA0040, OSGIN2, SGF29, IRF3, ETV4, ARHGDIB, MTUS1, CASP3, NEDD4L,
ACVRL1, ANKRD53, PNMA8A, ANAPC13, AKAP1, APOL2, ITPRIP, AMMECR1L, NUDT7, ZNF385A, POLR2A, ORAI3, IFIT1, RABGGTB, PFKFB4, IL18, IRF9, GPAT4, MT1X, PLAT, SNCG, RIGI, ERAP2, TYW3, ALDOC,
ANXA3, ZNF185, DCTN6, KIF21A, PKD1L2, RNF44, CCDC9B, LINC02762, LY6S-AS1, LINC00452, RPL31, MMADHC, LETM2, TRIM25, OAT, ZNF442, UNC119, EIF5A2, LIPE, CYSTM1, IFI44L, CASP10, FBXO44, GPER1, RN7SKP11,
ALAS1, ISG20, PSME1, NKIRAS1, PRPF3, RNF213, TUBB3, ADAMTSL4, LAPTM4B, GALNT3, VAMP8, NIPAL3, PDZD2, SHFL, GSTO1, FN3K, MTCL3, PSMC4, MYC, GBA1, MAP3K12, PFKFB2, STAT2, RPAIN, TSSC2,
NAMPT, SOHLH2, SLC16A13, C16orf46, TRAF3IP2, MOV10, CMBL, PNPT1, ZFHX2, UCP2, SLC12A7, SCAMP3, FAM50B, PWWP2B, PSD4, CLN8, LACC1, ZC3H12A, BDKRB1, MOSPD1, KRT19, ZNF106, COLEC10, SIRT6, ZNF836,
MAOA, DORIP1, GMIP, TNIP3, FAM131C, EIF4EBP3, CALCOCO2, HSPA1B, TYMP, DENND2D, APH1B, ANKRD29, IL13RA2, LYL1, DNAH10, ZUP1, KLHL24, BTN2A2, SQSTM1, CD55, ST6GAL1, AP1AR, HADHB, SNHG12, TRIM13,
ACKR4, KIAA1217, ADRB2, SLC16A1, ATP6V1G1, FSTL3, HLA-K, CDKL2, SLC25A25, PRNP, GAPLINC, S100A1, FLII, RAB11FIP5, SEMA4F, MOB1B, STAT1, TNFSF13, INMT-MINDY4, GRPEL1, SLC35B4, NDRG1, ALDH3B1, FAM180A, CTSK,
PPP3CA-DT, GCHFR, KCTD14, CES2, MRPL52, HSCB, NIT2, APBB1, KCNQ3, FRRS1, CCL2, ACP5, CEP126, HSD17B14, IGFBP5, PODXL, COXFA4L3, THAP1, FAM131A, GPX1, UPP1, TMEM191A, PCGF5, DGKG, HES7,
TMEM50A, PDCD4, SARNP, PIGP, BYSL, NOL8, OSR1, ITPRIPL1, PIP4K2C, SNHG15, SAT1, IFI30, APOL6, PHF11, HCLS1, RAB3GAP1, NCKAP5-AS2, RNF20, SNRK, RASEF, SLC12A6, MID1IP1, AKAP12, TWF2, RPS27L,
DUSP5, DUSP6, EPHX4, ANKRD1, SLC25A19, SST, SCYL3, NFE2L3, MMP1, PIP4P2, ESRRA, RBM47, IRX2, IL7, SACK1H, GM2A, ZNF697, CFL2, ADIRF, VDAC2, VIT, MDM2, CNNM4, FAM167B, PREPL,
SUPT5H, SLC46A3, LPIN3, CD36, TAF8, MCOLN3, TAF1D, DUSP1, NOP2, ZNF763, SLC4A3, SAMHD1, ABHD6, PI4K2A, MT1F, ADAT2, FOXN3-AS1, DBNDD1, GREM1-AS1, FAM187A, ZCCHC10, PLAAT3, UTP25, LBX2-AS1, SLC29A1,
BHLHE41, N4BP2L1, SLC16A14, ADGRE2, PARP12, TOMM40L, TNFRSF10B

Down-regulated or lower (2044):
AACS ABCA2 ABCA7 ABCB10 ABCC1 ABCC3 ABCC4 ABCE1 ABHD17A ABLIM1 ACO1 ACP6 ACSS1 ACTN4 ADAM12 ADAM23 ADAMTS10 ADAMTS14 ADAMTS15 ADAMTS2 ADAMTS6 ADAT1 ADCY3 ADCY6 ADCY9
ADGRA2 ADGRB2 ADGRL1 ADGRL1-AS1 ADGRL2 ADRA1D AFAP1 AFF1 AFF3 AFG2A AFG2B AFG3L1P AGAP1 AGGF1 AGL AGO1 AGPAT3 AHCYL1 AHI1 AHR AIDA AK2 AKAP13 AKR1E2 AKT1
AKT3 AKTIP ALCAM ALDH16A1 ALDH18A1 ALDH1A3 ALDH1L2 ALDH6A1 ALG14 ALMS1 ALPK1 ALPK2 ALX3 AMBRA1 AMDHD2 AMIGO3 AMPH ANAPC11 ANAPC7 ANKH ANKIB1 ANKLE2 ANKRD13D ANKRD17 ANKRD44
ANKS1A ANO4 ANPEP ANTXR1 AP1G2-AS1 APCDD1 APCDD1L APLF APMAP APOLD1 APPL2 AR ARB2A ARFGAP1 ARFGEF2 ARHGAP11A ARHGAP17 ARHGAP18 ARHGAP19 ARHGAP19-SLIT1 ARHGAP26 ARHGAP28 ARHGAP32 ARHGAP33 ARHGAP35
ARHGAP42 ARHGEF11 ARHGEF18 ARHGEF26 ARHGEF39 ARID1B ARL15 ARL17A ARL3 ARL6IP4 ARMC10 ARPC2 ARRDC1-AS1 ARSB ARV1 ASAP2 ASB16-AS1 ASB6 ASB7 ASCC1 ASCC3 ASF1B ASH1L ASL ASPH
